Kanamycin
Homo sapiens, Enrichr library LINCS L1000 Chem Pert Consensus Sigs

Set type: genes differentially expressed after treatment with a drug or compound
Resource: https://maayanlab.cloud/sigcom-lincs/#/Download

Up-regulated or higher (243):
ANXA1, PSMB3, BDNF, CHI3L1, TP53I3, RBM6, MORF4L2, FANCL, DDX21, HBD, KLK10, GREB1, GAP43, UBR4, VPS28, MPO, GJA1, ITGB1BP1, PDE4B, CLIC3, IGF2BP3, JAK2, DOK5, COL4A5, DLK1,
MID1, PLP2, TRIM24, BMP2, AMIGO2, JADE3, NXT1, MN1, MYOF, NDP, SLC7A11, FZD5, PPBP, DOCK9, MISP, LEPR, KANK1, LGR4, MAP7, TPD52L1, DHRS2, TARP, ICAM2, LDOC1, SLC14A1,
HOXD1, P3H2, ST6GALNAC5, MYL4, TTN, HMG20B, LY75, TG, PDGFC, TPSB2, DUSP5, TFF1, SLC24A3, AZU1, AHSP, FCGBP, ASS1, CDH17, RFK, ACSF2, AHI1, HSPB7, LTBP1, WDR11, ACTC1,
ZNF331, PRUNE2, CYBRD1, TLK2, TCIM, NTS, STAR, LMCD1, CTSE, DUOX2, IL33R, CKM, COBL, MSLN, ARHGEF3, CA3, ID1, CPE, AK1, TICAM1, EPHA2, EHD2, ERLIN1, ADCY9, MSH2,
VAMP8, SCD5, PRG2, HERC5, MTX2, RTN2, SMC1A, MATN2, SUPV3L1, MAGEB2, STK38L, DLG5, CDC25B, MYL6B, MEIS2, ANXA3, ST18, PPP1R13L, CADM1, ADIRF, HNRNPH3, PRDX2, BUB1B, TMEM164, SNAP25,
FZD6, TNFSF9, S100A6, SATB2, FASTKD5, SCG2, MCM6, PIP4K2B, GMPR, HSPB8, AREG, ID4, NKX2-1, TSPO, SRGN, CCND2, NSFL1C, RGS1, DUSP11, BAZ2B, IRS2, TENT5A, BLVRB, SI, GABRE,
RASA1, KAZN, CD55, ATP2B1, TFRC, PTGS2, FGFR3, EFEMP1, CCP110, MINPP1, FABP6, PPP1R3C, MALL, INSM1, MYL1, UBE2A, HEBP1, SIK1, GINS1, HERC2, FLNB, ABCB6, CRYBG3, ZBTB18, NXF3,
TM4SF20, PRPF4, REG1A, PLEK, PPP2R5E, SNRPB, DEFA6, DEPTOR, NR3C1, MAP3K5, AKR1C3, RRBP1, PCNA, GALNT3, TFDP2, AHR, CASP10, SPAG5, PLXND1, SSBP2, DPP4, PHIP, ADGRG6, GALC, NECTIN3,
ELANE, NOTCH2, BASP1, NPEPL1, VAMP3, ATP8A1, TRAPPC3, CAV1, HERC1, MAMLD1, KLK11, REG1B, WT1, RHOBTB3, NANOG, NXN, FERMT1, NR4A2, DES, EPHB2, HDC, CLTB, REG3A, DNAJC12, PLA2G2A,
MYBL1, TPSAB1, ATF3, BMP6, MYB, SST, CARD10, MAST4, CHAC1, CST3, XK, RNASE2, TNFRSF11B, DEFA5, PAQR3, SLC38A1, ODC1, FCER1A

Down-regulated or lower (247):
A2M, ABHD6, ACAT1, ACP6, ADH1B, ADH1C, AKIRIN1, ALDH1A1, ALDH1A2, ALOX15, ANO1, AP1S2, AP2A2, APOD, AQP9, ARPC1B, ASPH, ASPN, ATP6V0E2, BAG3, BCHE, BEX1, BHMT2, BPHL, BRD2,
C3, C4BPA, CALML3, CANT1, CAST, CBX6, CCL18, CCL19, CCL21, CCR5, CD19, CD209, CD36, CD52, CD81, CEMIP2, CHST15, CLDN3, CLIP2, COL10A1, CORO1A, COXFA4L2, CP, CRK, CTSH,
CTSK, CTSZ, CX3CL1, CX3CR1, CXCL14, CYP27A1, DCN, DDX3Y, DEFB1, DIO2, DOCK4, DSP, ECHDC3, EDNRB, EEF1AKMT3, EFNA1, EGR1, EGR3, EIF1AY, EIF5, EPCAM, ERAP1, ESD, F12, F13A1,
F2R, FABP4, FGF13, FLT1, FOXO1, FPGS, FRZB, GABRP, GASK1B, GIMAP5, GIMAP6, GLI2, GLUL, GNAS, GPI, GPM6B, GPR137B, GRB14, GSR, GUCY1A1, HEY1, HLA-DQA1, HLA-DRB1, HMGCS2, HNMT,
HOXB2, HOXB6, HOXB7, IFIT1, IGF1, IL6R, INHBA, ISLR, KDM5D, KIF3A, KLF2, KLF6, KMO, KRT14, KRT15, KRT17, KRT5, LEF1, LGMN, LITAF, LPP, LRRFIP1, LTB, LTF, MAFB,
MARCKS, MARCKSL1, MBP, MCL1, MFHAS1, MITF, MKNK1, MMP11, MMP7, MMP9, MOAP1, MOXD1, MRPL19, MS4A1, MSX1, MT1X, NCK1, NDN, NDRG2, NETO2, NFATC3, NID1, NKX3-1, NME7, NOTCH3,
NR2F2, NUSAP1, ORAI3, OXA1L, P2RX5, PACRG, PALLD, PCOLCE, PDLIM2, PENK, PFKP, PGRMC1, PIGP, PIP, PLA1A, PLCG2, PLEKHA1, PLEKHB1, PLPP3, PLXDC1, PPP2R2A, PRKACB, PRR7, PTP4A3, PUF60,
QRSL1, RAMP1, RARRES2, RBM3, RETREG1, RGL1, RGS10, RGS5, RIDA, RIPK4, RIPOR2, RNASET2, RPL36AL, RPS4Y1, RSL1D1, S100A2, S100A8, SAT1, SCGB2A2, SCML1, SEC62, SELENOP, SEMA4C, SEPHS2, SERPINF1,
SLC1A4, SLC2A10, SLC47A1, SLC67A1, SLIRP, SNX10, SPARC, SPARCL1, SPINK1, SPON2, ST6GAL1, ST6GALNAC2, STAT6, SWAP70, TACSTD2, TBX2, TCL1A, TFPI, THBS2, THEM6, THY1, TIMP3, TLR4, TMEM126B, TMEM176A,
TMEM176B, TMEM204, TMEM45A, TNFAIP6, TPBG, TRPS1, TSPAN1, TSPYL5, TUBB2A, TXNDC9, UBQLN2, UBXN7, UGT2B28, USP9Y, VPREB3, WFDC2, ZFP36L1, ZNF160, ZNF277, ZNF586, ZNF587, ZNF91
